# MAP3K9

Organism: Homo sapiens
Source: Harmonizome dataset LINCS L1000 CMAP CRISPR Knockout Consensus Signatures
Set type: gene perturbation
Association: gene-gene associations by differential expression of gene A following perturbation of gene B
Measurement: gene expression by L1000 assay

mitogen-activated protein kinase kinase kinase 9.  (NCBI Entrez Gene Database, 4293)

Increased expression (249):
TSPAN8, ADIRF, SLC25A46, CYP4B1, CDH1, S100P, DACH1, CEACAM5, RTN2, MGP, ADGRF5, FRZB, ACTA2, RGS5, SYBU, CPE, MECOM, ATF3, RPS4Y1, SIRT3, CDH17, BEX1, NEFH, BASP1, PWP1,
TCIM, NSDHL, PARM1, LIMCH1, AOC1, PRSS3, NPY1R, AGR2, PBX3, RELN, MSMB, ICA1, TUBB2B, TUBA1A, RAPGEF5, ATP1A2, MUC2, OLFM4, CRABP1, COCH, RBM47, DNAJC12, TSPAN7, MAB21L1, KDM5D,
CDC42, DLD, EIF1AY, SLC12A2, EPB41L4B, TBX3, CEP15, PKIA, PTPRN2, FABP1, SMYD3, ALDH2, SLC6A14, JCHAIN, PTGDS, SELENOP, JADE3, UCP2, ANXA3, LGR5, MTARC1, ARMCX1, RFTN1, SLC75A1, NID2,
PCNA, TENT5A, CLEC11A, LGALS3, PTEN, ASCL1, CLEC3B, GEM, TOX, MNAT1, SRGN, SOX9, GPD1L, TMEM35A, STYXL1, VDAC1, GLUL, LDB2, LEFTY1, LCP1, OGN, GPA33, PTCH1, TIMM17B, TTC39A,
VASH2, SSR4, XPNPEP1, TM4SF1, DNAJB6, MATN2, CEACAM7, TFF1, GJA1, HMGA1, FNBP1, SCD, SLC26A3, SLC5A6, TMEM135, IGFBP5, TARP, PTP4A2, DDAH1, CES1, CD177, FAM13A, PELI2, CFD, AZIN1,
DUSP6, OLFM1, C14orf132, TAF7, TSPYL5, LPAR1, ANXA6, PLS3, SCD5, LXN, MAB21L2, H2BC5, TMC5, DMTF1, SLC2A3, PRKAR2B, DNAJC15, WLS, SYT1, LRP4, CCN2, TFPI2, ZG16, CEMIP, ZW10,
UGDH, CCNA2, TBX2, BEX3, TP53I3, MAF, HGF, MRPS33, RASL11B, COL6A3, RUFY3, PDE4D, NOX1, CHPT1, ASS1, NAMPT, ACAT2, FOXJ3, MZB1, CLCA1, SCNN1A, MB, PDE1A, TACC2, G0S2,
PODXL, CNTN1, INSR, ABCA3, BMP2, DLK1, NUDT9, REPIN1, DNAJA1, PCCA, ACAA2, ADAM22, MUC13, TFF3, AZU1, GSE1, HSPA8, FILIP1L, MYB, HEPH, EGFL6, ENPP2, ID3, PTGES, ATP8A1,
CHODL, FAM171A1, THBS4, OPHN1, PLA2G2A, SERPINF1, FOXF1, NFIB, HSD17B4, GAP43, CD320, NEDD4L, EMP2, PKP2, ROBO1, ATP5F1B, AHCYL2, IGBP1, NPEPL1, GLCE, BTG1, RAB40B, MEP1A, SPRED2, RAB13,
MYL6B, PTN, CACNA2D2, ADK, NUTF2, POLR3B, CDH5, NUDT4, RND1, GALNT6, UNC45A, HOPX, H2AC6, MARCKSL1, CLDN5, SYNJ2BP, FBXL12, HILPDA, XBP1, RNASE3, PRKAB1, ID1, TFPI, DDAH2

Decreased expression (249):
NUSAP1, CD58, XIC, MMP7, TXNDC9, MFAP5, ITGA6, EMX2, S100A2, CDC20, IFI16, LYPLA1, HOXB2, NOTCH2, COL11A1, NIBAN1, CLEC2B, SMC1A, WT1, AMIGO2, MYH10, MICAL2, SERPINE2, TGM2, SKAP2,
GPNMB, TNC, ADAM10, SERPINA3, IL32, ANPEP, TNFSF10, MAPK1, DAPK1, PEA15, GYPC, VCAM1, NNMT, EHF, MYRF, RPIA, HAT1, NPR3, HBD, RSAD2, CRYAB, C3, PTPRZ1, NOTCH2NLA, GAS1,
KRT6A, DPYD, MBL2, RASGRP1, HS3ST1, CCNB1, AP1S2, SLC43A3, XAF1, TCL1A, BCHE, RNF130, PRC1, SLC6A8, AIM2, COMT, PURA, SLC47A1, MAGEA3, RDX, RUNX3, SLC16A1, ALOX5, SPOCK1, AHNAK2,
HOXB7, IL1A, THBS2, KAT2B, MOCOS, ABCB4, CXCL9, AK4, IFIH1, HOXB6, SRC, AHSP, SNX10, PRDX2, ANXA10, F5, LCN2, LEF1, GPR18, KRT7, OAS2, B4GALT5, TFEC, PDZK1IP1, TNFRSF21,
CEL, EVI2A, SLC39A14, CXCL11, CBS, UGT2B28, CHST1, MFHAS1, AKR1C3, LSM5, WIPF1, PIK3CD, MLXIP, PLOD2, MX2, TGFBR3, ANO1, BTBD3, SIRPA, HERC5, HERC2, CD59, CAMK2N1, LY6D, MICAL3,
DEPTOR, XCL1, TLE1, COPS7A, NPM3, PPFIA1, GSDME, GZMA, OSTM1, SUN1, TNS3, DCBLD2, QPCT, GSAP, SULF1, ENC1, PRKACB, CD48, LAPTM4B, ZHX2, SPRR1B, SPEN, DENND2B, STK10, ARHGEF12,
ATP10D, REXO2, CRIP2, CCN3, VTCN1, DUT, GLS, IRF9, IFI44L, CASP1, CRISP3, TFAP2C, PROM1, TFR2, EMP3, ID2, ALAS2, GOLM1, G3BP1, CYP11A1, PKD2, MX1, TMOD3, NSFL1C, TRIB3,
RAB38, HDAC1, NT5E, APOL1, ASPM, AQP1, C1QB, SDC3, MYO1C, ZNF638, GASK1B, XPO1, ITGA4, ALDH8A1, MAD1L1, IGSF3, PSMB9, VPREB3, CLCA2, RXRA, CASP8, CA2, IFIT2, ARHGEF4, UBA1,
FAM3C, ITGB3, TPM4, MFAP3L, ENTPD6, GZMK, CXCL10, SCRG1, NELFCD, EVC, AHCYL1, ROPN1B, CCR5, ABLIM1, RTP4, CCDC86, GAS7, TAL1, SAMHD1, HSPA2, CNDP2, RAB2A, DSP, PPP1R3C, CENPF,
VNN1, VCAN, ADAM28, ORC1, COL4A2, CSK, MUC16, RIGI, NIT1, TM4SF4, STIP1, PIK3R1, CROCCP2, KMO, PPFIBP1, SEC16A, SLC2A1, CRAT, PDZK1, CD164, HK1, PDHX, GBA1LP, SLC25A1

Link: https://ncbi.nlm.nih.gov/gene/4293
